Gene list: GSE100067 DendriticCell ShiLtJ Mm 2Tissues
Species: Homo sapiens
Database: Enrichr library Diabetes Perturbations GEO 2022
Study: GSE100067
Set type: genes differentially expressed in disease samples or models against controls
Resource: https://appyters.maayanlab.cloud/#/Gene_Expression_T2D_Signatures

Up-regulated or higher (201):
ABCA1, ABCA9, ABCC3, ABHD15, ACOD1, ACSL3, ACSS1, ADAMDEC1, ADAMTS1, ADGRE1, ADGRL4, ADRB1, AHNAK2, ALOX5, ANG, ANGPT4, AOAH, APBB2, APOBEC1, APOE, ARHGEF10L, ARL11, AXL, BEST1, BHLHE41,
C1QA, C1QB, C1QC, C3AR1, C5AR1, CABLES1, CACNA1D, CAMK2N1, CAPN3, CAV2, CCL3, CCR1, CCR5, CD101, CD14, CD276, CD300LB, CD300LD, CD33, CD72, CH25H, CHGB, CHRM3, CLEC4D, CLEC4E,
CLEC5A, CMKLR1, COL14A1, COL15A1, COL4A1, COL4A2, CPE, CSF1R, CSF3R, CTSF, CX3CR1, CXCL14, CXCL2, CYBB, DAB2, DACH1, DMXL2, DOK3, EMILIN2, EYA4, F11R, FAM110B, FAM217B, FCER1G, GAB1,
GABBR2, GAS6, GATM, GBGT1, GCG, GCNT1, GDF15, GGH, GPR84, HACD4, HCAR2, HEXB, HGF, HMOX1, HPGD, HS3ST3A1, HTRA3, IAPP, IGF1, IGFBP7, IL1A, IL36R, ITGA9, ITGB5, KIFC3,
KLHL13, LAIR1, LIFR, LILRA5, LRP1, LRP12, MAFB, MAP2, MB21D2, MERTK, MGAT4A, MGP, MMP12, MMP13, MMP14, MRC1, MS4A14, MS4A4A, MS4A7, MSR1, MTUS1, MYO1E, NCEH1, NES, NEURL2,
NPNT, NT5DC2, NTPCR, OAS2, OLFML2B, OPHN1, OPLAH, P2RY12, P2RY13, P2RY2, PALD1, PEG3, PELI2, PF4, PILRA, PLA2G15, PLA2G7, PLAU, PLXDC2, PLXNB2, PMP22, PPY, PRDM1, PRKAR1B, PROS1,
PROX1, PRUNE2, PTGS1, PTPRG, PVRIG, PYY, RAB3IL1, RAI14, RGS5, RILPL1, RIMS2, RIN2, RNASE4, RNF130, RTP4, RUSC2, SCAMP5, SCG2, SCG3, SIGLEC1, SIRPA, SLAMF9, SLC13A3, SLC16A10, SLCO2B1,
SOCS3, SPARCL1, SPP1, SST, ST3GAL6, STAB1, STARD13, STEAP3, SYNGR1, TAL1, TBC1D16, TFEC, TFPI, TGFBR1, TJP1, TLR7, TLR8, TMEM119, TMEM37, TMEM41A, TREM2, TRIM47, TRIM55, TSKU, TTR,
VASH1
